Screen: Cell-essential genes in NCI-H1650
Species: Homo sapiens
Database: BioGRID ORCS
Description: Genes with a Scaled Bayesian Factor (BF) greater than 0 were identified as fitness genes (hits) for this cell line in this CRISPR screen. The modified BAGEL analysis computed gene-level BFs by the sgRNAs by averaging them instead of summing them. A 5% FDR threshold was used.
Cells: NCI-H1650 (Lung Adenocarcinoma Cell Line)
Setup: Timecourse, 14 Days
Phenotype: cell proliferation
Library: Human CRISPR Library v.1.1 (CRISPRn, knockout, Cas9)
Format: Pool, negative selection
Genes scored: 17995
Analysis: BAGEL
Hit criterion: Score.1 (Bayes Factor) > 0.0
Study: Behan FM (2019), PMID 30971826

Hits (1313):
XAB2 WEE1 WDR33 USP18 UBL5 UBE2I UBA52 TSG101 TOP2A TICRR THOC2 SRSF3 SRP54 SNRPG SNRPF SNRPE SNRPD3 SNRPD1 SNRPA1 SMU1 SF3B5 SF3B3 SF3A3 SBDS RSL24D1
RRM1 RPS7 RPS4X RPS3 RPS28 RPS23 RPS20 RPS19 RPS18 RPS15 RPS12 RPLP1 RPL7 RPL37A RPL36A RPL36 RPL34 RPL31 RPL30 RPL3 RPL23 RPL21 RPL19 RPL18A RPL17
RPL15 RPL13 RPL11 RPL10A RPA2 RGPD6 RANGAP1 RAN PUF60 PSMC3 PSMB4 PSMA2 PRPF38A PRELID1 PPIL2 PPIAL4G POLR2G POLR2C POLR2B POLR2A PLGLB2 PHF5A PHB2 PCNA NOP58
SNU13 MCM7 MAK16 LSM7 LSM5 LSM2 LCE1E KIF23 H2BC15 H2BC7 H2BC3 H2AB1 GTPBP4 GTF2E2 GTF2B FAM86B1 ESPL1 ERCC3 EIF4A3 EIF4A1 EFTUD2 DYNC1I2 DHDDS CSE1L CPSF3
COPB2 CKAP5 CDK1 CDC6 CDC27 YJU2 BIRC5 BCL2L2-PABPN1 BCL2L1 AURKB ALG1L1P ADAR ACTR2 SF1 PKMYT1 RPL5 PRAMEF6 IARS1 TMA7 POLR2K RPA1 ORC6 MAD2L1 EIF1AX PGAM4
POLA2 SRSF7 POLR1B STX18 RPL27A CDC7 NPAT NCBP2 PSMD11 YRDC RUVBL2 RPA3 EIF2B2 DARS1 SF3B6 DHX8 SRSF2 SS18L2 NUS1 IPO13 PSMD6 RPL8 EIF3B PABPN1 POLR1F
VIRMA RACK1 RAD51 CDC16 ATP6V1A EIF3F POLR3A POLR2F HINFP NUTF2 TBC1D3F PHB1 AQR PSMA3 DTL PRPF19 DDX21 NIFK IK SMG6 PSMA6 COPB1 BUB3 RPS15A CTR9
ANAPC10 RBMX PRPF4 CHMP2A RPS21 INTS11 SDE2 GINS1 CDC45 NAA50 RPS11 POLR3B RPL6 KIF11 POLD1 ABCE1 RRN3 BMS1 EEF2 PLK1 FBXO5 ECD CDC20 ANKLE2 COPS6
VPS28 CDK9 PSMB2 IGBP1 RBM14 HNRNPL ERH CRNKL1 DHX37 POLR2D HMGCS1 VCP LARS1 CCT8 MDN1 CTDP1 RPS16 PSMB5 PHAX RINT1 CCNK SPC25 SCFD1 SRBD1 LSM4
CDC26 DDX54 ACTL6A ATR RPAP1 RPL32 TONSL MCM2 SNW1 CHMP4B SMC4 PAFAH1B1 PSMA7 YBX1 SEC61A1 CLP1 TUBGCP4 PSMB3 WDHD1 XRCC6 MED6 RPS5 RPS13 HNRNPK RFC5
TSR2 PRELID3B CDC5L PNN RBX1 PRC1 GTF2E1 RPL26 NAT10 NUP160 DDX56 PMF1-BGLAP EIF2S3 CIAO3 SUPT5H RBMXL1 WDR43 RACGAP1 MCM3AP CHAF1A PSMA1 COPZ1 SF3B1 PTPN23 CHMP6
KIN ISCU RPL12 NARS1 ALDOA DBR1 PFDN6 CDT1 MTBP CDC23 THOC5 LDHA USPL1 SEC13 CENATAC RFC2 RPS8 XRN1 U2AF1 NAA38 PRPF8 NUP85 ANAPC2 EIF3A LUC7L3
TARS1 NCAPH2 EIF2B4 MFAP1 PRPF31 EXOSC9 SSX4 NPIPA5 NIP7 GTF2H1 NRDE2 TOPBP1 PSMD3 HNRNPH1 RBM17 NUP133 RAC1 H3-4 RIOK1 CHEK1 UFD1 RPL38 DONSON NSF POLR3F
RPS14 GPN2 INTS9 TPR RTEL1 BUD23 ATP6V1B2 RPSA TFIP11 HAUS1 CCNA2 MCM5 RPL22 SRP19 INCENP NAPA MED4 PSMB1 NCBP1 CHAF1B NPLOC4 SART3 DDX47 TRMT112 RPL35
LAS1L PSMC1 RRP12 RPS24 RNF4 UBE2N CCT6A RPF2 FCF1 BRF2 SPC24 SOD1 VPS25 PSMC2 SNRPB PSMC6 KPNB1 PPP1R8 TRAPPC8 DHX9 GINS2 COPA SNRNP200 RRM2 SUPV3L1
CDC123 OGT VARS1 NUDT21 NKAP PGGT1B WDR46 BYSL NOPCHAP1 CFAP298 SACM1L RPL7L1 ARGLU1 MEPCE SMC5 RBBP6 COPS2 RPLP2 USP39 CNOT3 GTF2F1 MED31 RRP9 SNRPD2 SIN3A
SRSF1 TCP1 INTS4 ABCB7 CENPC OSGEP LYRM4 THOC7 TXNL4A SF3A1 RPS9 RPL18 PPP1CB IMP3 DDX10 SPOUT1 KAT8 ARPP19 BUD31 ALG11 UBR4 EIF3D LSM11 EEF1B2 HAUS3
RPS27A NGDN COG3 GPN1 CSNK2B SF3A2 NSL1 PRPF40A NOL7 FARSB CPSF2 SAP30BP LCE2A UROD SNRPB2 SDAD1 PRPF3 NOL6 SLU7 PPWD1 NAA15 IPO11 TAF1 PAM16 NDUFC2-KCTD14
SMC1A THOC1 NSA2 RFC4 POMP TUBGCP6 H3C14 RNF113A NEDD1 AARS1 LIN52 WDR70 ATP6V0D1 BRD7 FARSA PSMB7 CCDC86 LONP1 MZT1 SYVN1 PSMD14 SF3B2 SFSWAP ALYREF SPDL1
ARCN1 SMC6 FNBP4 GNL3 WDR75 SENP6 LSM3 CDC73 TTC1 NUF2 EIF3I SYMPK EXOSC3 PWP2 ZWINT NCAPG2 POLR2L TLK2 SEM1 PDCD7 RPL4 AKIRIN2 H2BC9 POLE2 UBAP1
WDR12 RPL13A HEATR1 RBM25 EEF1A1 MCM6 RUVBL1 DHX15 HGS PSMD1 PPP1R2 POLE POLR2H SDHC CARS1 EIF2B3 BRF1 SAP18 NEDD8 UBTF LTV1 NUP155 DNM1L DNM2 PCID2
RPL27 USP37 CRIPTO TUBGCP3 KCMF1 KRTAP5-10 CEBPZ CCT3 ATP6V1E1 WDR73 SFPQ SGO1 CACTIN CWC22 NUP214 INTS8 SMNDC1 SRRT INTS7 COPS5 TTC27 UTP20 AAMP RPLP0 TIMM13
MAGOH RCC1 EXOSC8 PES1 RBBP4 NUP43 DDB1 KRR1 DDX41 MMS22L YAE1 MPHOSPH10 U2AF2 ATP6V0C LCE1A UBE2D3 METTL14 TMEM183A UBA1 GPKOW TNPO3 DDX11 PFDN2 YARS1 GINS4
GEMIN7 U2SURP EXOSC6 RPL14 TOP1 PPP1R15B EIF4E SUGP1 ENY2 BUB1B EXOSC2 DNTTIP2 PIK3C3 H2AC6 PSMB6 NUDT4 MAD2L2 DDX18 BRD4 ATP6V1H MASTL BAK1 RFC3 PMPCB TXNL4B
EIF2S1 UPF2 BRAT1 ELOC MIS18BP1 BUB1 DYNC1H1 PTPN11 HTATSF1 SSRP1 DUXA DHX16 ZNHIT6 HMGA1 EIF2B5 COX20 PPP1R10 RNPS1 ARIH1 ANAPC5 RCL1 PNPT1 ACTB RPL24 PCF11
NOL8 USP17L5 PPIA GTF3A ZC3H8 TUBGCP2 GTF2A2 RPL35A CRCP RPL28 ORC1 NCAPH TSR1 RTF2 NSMCE4A H2AC15 FKBP1A USP8 HMGCR RPS6 CCDC59 QARS1 RIOK2 UBB DENR
NOL10 EWSR1 LSM10 POLR1C NOC2L NSMCE3 ANAPC4 TCOF1 CAPZB ZCCHC9 DEXI HNRNPU POLR2I PDCD11 RAD21 ZNF730 KRTAP5-6 BCLAF1 CCDC174 BUD13 PSMA4 ATP6V1G1 GBF1 RPL23A NUFIP1
DCTN6 TTK EIF1 PSMD13 UTP25 PLRG1 MED11 NUP205 HSPA8 KARS1 MIX23 DDX24 CENPK AHCTF1 BCAS2 H2AC16 PRAMEF5 EIF3C UBE2V1 SLC25A38 NOP14 CCT7 CHCHD3 SYF2 EXOSC7
RPL26L1 FBXW11 CDC42 ECT2 PMF1 HCFC1 NDC80 ANAPC1 MTREX TUBA1C IFITM3 UBE2M DR1 TXN FUBP1 MAT2A CDC40 NUBP1 SNRNP70 NRF1 PNISR ZNF285 ERCC2 THAP1 CDK11A
CHERP NUP98 USP36 GGTLC2 DDX20 RAD17 POP1 GTF3C2 POLR3C WDR82 TAF6 GNL2 PRPF18 EXOSC4 ARL2 KRTAP9-4 MRPL34 EIF5 NSMCE2 RMP64 PSMA5 MRPL36 SUPT6H BRIX1 FAM32A
SMG1 H2AC14 MED28 TUBB THAP5 TTF1 PPP1R7 BANF1 MCM10 URB2 RRP1 RPAP2 TRNT1 RBMX2 CENPM UTP15 UTP11 EIF3M SNRNP27 MRTO4 NCAPD3 NOL9 RAMAC ANLN POLR3E
PGD RCN1 EIF2S2 VCY GABPA DHFR2 PIK3R4 METTL3 WDR1 NUP58 WBP1 ESS2 GNL3L ICE1 NFYC ATRIP WDR18 AK4 POLD3 NUP35 SRFBP1 ACTR10 NVL DSCR4 DDX46
RNGTT MYC OGDH WDR77 NELFA RPS25 SF3B4 H2BC4 RBM28 NLE1 NOM1 TIMELESS RABGGTB CLSPN VDAC2 CDK2 MCM3 HAUS4 DIMT1 URB1 GGTLC1 ACTR1A GTF2F2 CCT5 PIGY
KRTAP5-11 SMARCE1 TANGO6 NRBF2 MAP1LC3B TAF1B PRP4K RBBP5 RPF1 AATF NOL12 DBF4 CIT BANP COX17 PSMC4 RASA4 MED27 AP1S2 CMPK1 DNAJC8 FNTA PPP1R12A RPAP3 SNAPC1
RRP15 HEPN1 KIF14 SLBP RBM8A NUP153 FSAF1 LGALS9 H2BC11 EPRS1 PPP1CA SNAPC3 LSG1 IREB2 ABCF1 USP10 DHX36 LTO1 TAF7 GLRX UBA2 ELOB CHMP7 DNAJA1 C12orf75
RPP14 GARS1 INTS10 RPP38 WDR55 CLNS1A ZNG1A POLR1H SEC61G RGPD1 CMTR1 UXT SAMM50 RPS10 GRB2 WARS1 BOP1 PSMG3 CTCF GTF2A1 EFL1 NCAPG FBLIM1 GEMIN8 DEFB103B
WDR3 PCYT1A HAUS8 COG1 TMEM230 ILK UQCRH POLD2 TP53RK PRPF38B FAM25A SMG5 WDR36 PAK1IP1 SLC25A5 INTS3 DPPA3 PDRG1 CRKL ABRAXAS1 DAP NAA10 CENPL SPRTN SKP2
ZNF492 H4C11 C6orf89 RFC1 ZNF141 MED30 YKT6 PTMS GOT2 INTS13 CNOT7 MED21 CUL3 RBBP8 SSU72 WTAP RAB7A PSMG4 TRRAP KNL1 CDCA5 MED7 XRCC5 BTAF1 KRTAP12-4
PRMT5 DSN1 H2BC8 FIP1L1 HNRNPC ATP6V1D EEF1G MED26 CCNL1 ISG20L2 CSTF3 PSMD8 DMAP1 SARS1 PDCL HAUS7 TUBG1 DNAJC17 H2BC26 UTP6 HAUS5 LCE5A AFG3L2 PRPF6 TAF12
CCAR1 RB1CC1 SETD1A RPL7A BORA NELFB GABPB1 KRTAP4-11 TUBGCP5 DAD1 ZC3H13 CHCHD4 ZNF335 LCE2C DPY30 PISD BTBD7 MARS1 TRAPPC3 RARS1 EFR3A H2AC17 COPE SLC9B1 PKM
ZNF207 MFN2 DKC1 ZNG1C LCE2D FRG2C UBE2NL POLR3H ARPC4 DDX27 YWHAE TOMM22 HSPA5 PWP1 LCE1F ACIN1 HDIP1 CMIP SMARCA5 NUP50 HSPE1 DHX38 RPAIN ALG1 PSMD12
KANSL2 CENPI ATP6V0B UTP23 IQCB1 RRP7A ZNF407 INTS1 MCRS1 UBE2G2 SUPT16H PPP4C CDCA8 PIGC RNF11 SEL1L POLR1E CHMP3 HSP90AB1 IPO7 HBS1L BOLA3 INO80 ZNF574 ISG15
DDX59 HAUS6 GOLGA6A BRCA2 XRN2 SNRNP35 NOP53 LIN9 DNAJC9 UTP14A ARHGAP5 SRP68 XAGE3 SEC63 TARDBP MTRF1L PPP1R11 RTF1 UTP18 PRIM1 NDUFB3 KRT8 VRK1 ALG10 NDUFAF2
CRCT1 PPIL1 ZNF830 SHISA5 ZMAT5 FDX2 RPS2 PDAP1 GMNN GML RABGGTA COX19 SPCS2 ALG10B IMP4 EIF3CL EAF1 KAT5 DPF2 BIRC2 ACR GPI PPP2R1A H2AJ NUDC
SRCAP DIS3 LUC7L2 PRDX3 CPSF6 TMA16 CEP290 LSM14A NSMCE1 TSHB TOMM40 SPRR1B NAPG CCNH SRSF10 SNRNP40 TAF1C ZBED11 TIPIN PHYHD1 TPRKB EIF3J DDX5 NFE2L3 POLR3D
SRSF11 HS6ST1 POM121C ZNF212 RWDD4 HIKESHI DCTN2 ATP2A2 HIRA CYP27C1 EXOC3 PELP1 MAX AP2M1 SMC3 GRPEL1 CENPN EBNA1BP2 UBE2L3 OTOP1 STRADB GPN3 TERF1 ALG2 RABL2A
NCKAP5L MED17 PA2G4 MRPL45 DCUN1D1 GGPS1 NUMA1 NHP2 PGAM1 SUCLA2 CD9 CMC1 GEMIN6 H3C8 SARNP GPS1 AKR1B15 RBM19 YPEL5 IFNL2 TUT1 MCL1 GEMIN5 NASP NOP2
SLF2 TRIM49D1 WNK1 RPL37 XPOT H2AC25 TGS1 GLE1 SASS6 POP7 RHEB FAM168A KPNA4 NOB1 COPG1 RANBP1 NDUFB9 PPRC1 EXOSC5 INTS15 GRWD1 TRAPPC5 PNO1 CIAO2A CDK5RAP3
BRAP FAR2 ENO1 RMP24 LMAN2L RNPC3 BNIP1 SLC35B1 DEFB129 KIFBP SLC19A2 TIMM9 SSB AURKA ESF1 AP3S1 UFC1 VTI1B NELFE NUP107 DPY19L4 FOXM1 TFRC STRAP TTC4
LRRC1 SBNO1 ZC3H18 MOGS LSM6 ZNF587 GATAD1 KCNC1 CCNB1 GTF3C1 TOP3A RAB1A SRRM1 EIF3E PDZD4 TAF1A IARS2 MCM4 ZBTB17 POU5F1B ARMC7 SPIC NOP10 DRGX TMSB15A
RNF103-CHMP3 SVBP DRD5 GINS3 CENPW COPS8 BCCIP TOMM20 VPS35 SNAPIN KRTAP4-2 AVPR1A HMGCLL1 ANAPC11 CDADC1 REM1 LIMS3 INTS14 MED20 PTTG1 MRPS10 SUDS3 BNIP3 POLR2E CDK12
RGPD2 ATP23 REV3L INTS5 YY1 PLK4 WAPL MEIS3 SMS SMARCB1 H2BC6 TRAPPC2 NUP54 MRPL35 ZPR1 METTL5 NFATC2IP RPEL1 FERMT2 ADH5 ASCC3 CYP4X1 EEF2KMT WDR7 H2AZ1
POTEJ SMG7 PKN2 NELFCD PYURF RNF168 H3C4 AFG2A ICE2 RNMT TAF10 CLDN6 RAE1
